# Ibutamoren

Organism: Homo sapiens
Source: Enrichr library LINCS L1000 Chem Pert Consensus Sigs
Set type: genes differentially expressed after treatment with a drug or compound
Resource: https://maayanlab.cloud/sigcom-lincs/#/Download

Up-regulated or higher (248):
ACOT7, ADGRG6, ADIRF, AGPAT5, AGRN, AKR7A2, ALCAM, ALOX5, AMIGO2, AMZ2, ANPEP, ANXA1, AQP3, ARG2, ARMC1, ARNT2, ASPH, ASPN, BCL2L1, BGN, BID, C1QA, C1QB, C2CD2, C2CD5,
CA2, CAMSAP2, CARD10, CAV1, CAV2, CCN2, CD209, CD36, CD40, CD44, CD55, CD93, CDC20, CDC25B, CDC27, CDC42EP3, CENPM, CFD, CHIC2, CHN1, CHST15, CHSY1, CISH, CNN3, CPB1,
CPE, CPNE1, CPOX, CRABP2, CRYBG1, CSGALNACT1, CSGALNACT2, CSTA, CXCL9, CYFIP2, CYP4B1, DAXX, DDX3X, DEFA5, DHRS2, DOCK4, DOCK9, DSE, DUSP7, EEF1A2, EIF5A, ENPEP, ESPL1, EVI2A, F13A1,
FABP6, FEZ1, FGF13, FGFR1, FGFR2, FKBP1B, FKBP4, FLT1, FRZB, FST, FZD6, GAREM1, GATM, GCH1, GNA15, GNG11, GOLGA8A, GPNMB, GPX1, GREM1, GRK5, GSTA1, HBB, HELLS, HHEX,
HIC2, HMBS, HNRNPM, HOXC6, HOXD1, HSPA4, HSPA6, HSPH1, ID1, IFRD2, INHBB, INTS13, ISG15, KCNS3, KDM6A, KIAA0930, KIF18B, LAMP5, LAP3, LPAR6, LPCAT1, LSM5, LUC7L3, LYZ, MAGEA12,
MAGEA3, MAGEA6, MAMLD1, MBOAT7, MCUB, MDFIC, MGLL, MIOS, MMD, MMP2, MN1, MSANTD2, MT1E, MYBL1, NBL1, NID1, NIT1, NLRP2, NMU, NOTCH2NLA, NR4A2, NUSAP1, OIP5, ORC1, OSBPL10,
OSR2, PAFAH1B1, PAN2, PCGF3, PCNA, PDE8A, PDGFC, PELI1, PHF10, PHLDA1, PLA2G4A, PLAU, PLEKHM1, PLXNB2, POGLUT2, POLE2, POLG2, PON3, PPARG, PPOX, PPP1R3C, PPP3CA, PRDX2, PRIM1, PRPS2,
PRRC2C, PSMB8, PSMC3, PSMD11, PTPN13, PXDN, PXMP2, RAB2A, RABGGTB, RANBP1, RAPGEF5, RBBP8, RGCC, RPL10, RTN2, RUFY2, SCAND1, SDC4, SERPINA1, SERPINB9, SHC1, SHMT2, SLC16A5, SLC25A14, SLC30A1,
SLC37A4, SLC38A1, SLC38A2, SLC6A8, SLCO3A1, SLCO4A1, SMC1A, SMCHD1, SNAP23, SNX10, SOCS2, SPON2, SRGN, STC1, TAP1, TBC1D9, TCF12, TCP1, TENT4A, TESK1, TFAP2C, TFPI2, TGFA, TGFBI, THY1,
TIMP1, TM4SF4, TMEM123, TMEM158, TMSB15A, TNNT1, TPBG, TRAM1, TRIB3, TUBG1, TYROBP, UPP1, VWF, WASF1, WDFY3, WT1, YBX3, YTHDC2, ZCCHC14, ZNF160, ZNF217, ZNF395, ZNF532

Down-regulated or lower (248):
AMACR, SLC4A4, RELA, PHYH, EHF, UCHL1, FCMR, CD52, TSPAN8, SERINC3, CA4, SORBS2, DIO2, PFN2, KDM5D, LCN2, OLFM4, WEE1, TYRP1, FCGBP, FGF1, BIN1, CST7, BHLHE41, MAP2K6,
CXCL8, ADAM28, ADD3, NRXN3, PRKCQ, DHDDS, F12, PMP2, BRD2, ME1, TARBP1, ASCL1, KLF9, ABCG2, SNAP25, SLIT2, NSA2, COX6B1, CPEB1, NDRG2, SSBP3, GNAS, FABP1, SLC5A6, CEACAM7,
FAM171A1, NAMPT, AOC1, FLOT1, STAT3, DCUN1D4, RNF167, PHACTR1, TLR4, MINDY1, ZFP36, HOPX, ATP2B4, PTP4A1, ENC1, CD2, NRN1, ATP1A1, CLTB, LTF, GABRP, BEX1, TGFBR3, MATN2, GUCA2A,
GNA13, CSTB, MS4A12, MAP7, LBH, CAPNS1, DDX3Y, PLA2G2A, NFYA, DUSP2, CX3CR1, RRAS, UQCRH, ABCA8, LRRN3, SYT11, PFKL, FAR2, COL9A2, NFASC, HTRA1, DLK1, CD151, KIF1A, CARMIL1,
ARL6IP5, RPS4Y1, DNAJB2, PADI2, GFAP, COL9A3, CAPN3, GLCE, STUB1, CLDN4, BEX3, SLC26A3, AGAP1, ALOX5AP, S100B, RHOC, RARRES1, ODAM, AK4, NRIP3, ADAMDEC1, CKB, NDRG1, MAP1B, PNRC1,
TCEAL9, BIN2, TRAPPC3, TENT5A, CLDN8, MEF2C, AQP8, HSDL2, TCAF1, SH3BGR, ITPR1, ZNF274, CXCL3, ANGPT1, ZIC1, SPINK2, CHI3L1, VLDLR, CHL1, MGP, NEFH, CNTNAP2, HACD1, CXCL2, AKIRIN1,
CHI3L2, SOSTDC1, PJA2, LHPP, LY75, EYA2, ZBTB38, NPTXR, ITM2A, PRPF4, AHCYL2, SMPD1, TRIM16, ECI2, SAT1, FOXC1, PTCH1, MREG, CYP27A1, PLAUR, DSP, JUND, CLCA4, TXNIP, CORO2B,
JUNB, DMD, SLC2A3, CEACAM1, SLPI, GPX3, C3, TYR, OBSL1, CRYAB, PECR, YPEL5, CXCL5, RBP1, LGR5, NR1D2, ARHGAP22, BTG1, CIAO3, PTGDS, GPM6B, KLF4, PNKP, MYLK, LAPTM4B,
PLPP3, STMN2, SPRY2, CD177, TNFAIP3, TMOD1, PTX3, FAM107A, PPP1R13B, TRAF1, RHOB, ADAMTS1, LYRM4, CAMK2B, CRIP1, DNAJC10, MBP, ATP6V1D, FTH1, PCYOX1, INSM1, EIF1AY, ITGBL1, GAL, ZNF148,
IL2RG, ZG16, SUN2, MAPT, NRCAM, SLC25A12, PI3, ATF3, RCAN1, HLA-A, ACSF2, CAPZB, PIK3R1, CTSD, EFNB2, NXPE4, PROM1, SLC26A2, LIMCH1, CHP1, ASS1, FABP7, AK1
